# Bimatoprost_A-427

Organism: Homo sapiens
Source: Harmonizome dataset Tahoe Therapeutics Tahoe 100M Perturbation Atlas
Set type: drug perturbation
Association: gene-drug perturbation associations by differential expression of gene following drug perturbation
Measurement: gene expression by RNA-seq

Bimatoprost perturbation in A-427 cell line (Tahoe Therapeutics)

Increased expression (100):
HSP90AA1, HSP90AB1, HMGA2, YAP1, RRM2, INTS6, PTMA, WWOX, CANX, ASPH, TPT1, ERO1A, PITPNC1, PDE4D, PCDH9, HIVEP2, RPS12, ENO1, ZSWIM6, HSP90B1, YBX3, IGF2BP3, ZNF638, PRELID2, IPO7,
MYL6, IMMP2L, TBC1D5, DENND5A, DNAJA1, NHSL1, ADIPOR2, MACF1, RIMS2, CALR, USP9X, EZH2, NAP1L1, TPM3, LRRC23, HSPA9, CTNNA1, R3HDM2, EIF5, RPL37A, TMBIM6, ZEB1, KTN1, NEBL, HNRNPH1,
HNRNPA1, DNAJC5, LGALS12, PIK3R3, SFPQ, HSPH1, TTC3, SYNE2, ERC1, PPP6R3, PARD3B, POLA1, MBD5, LRMDA, CTNNB1, ASAP1, EGLN3, SDK1, RALY, PMEPA1, GIGYF2, AKAP13, LPP, KDM4C, SERTAD2,
SIPA1L1, NDRG1, PRKCE, FADS2, ETV6, NALF1, JMJD1C, RTN4, GBE1, NUFIP2, DSPP, ASCC3, ASXL1, EPHA6, HSPA8, APLP2, PHACTR4, RPL9, CTNND1, PABPC1, ALMS1, MSN, MT2A, GSK3B, FBXL17

Decreased expression (100):
GAPDH SEMA3A AREG CELF2 SLC2A3 SMURF2 ALDH1A1 DPYD PHLDA1 ATP5F1B LRRTM4 SLC38A2 ERBB4 BCHE NR5A2 CLDN1 KIF5B DLC1 MKI67 TEAD1 SNCA ZNF804A ADGRG6 SRGAP1 SBF2
ITGBL1 RASAL2 EGLN1 KPNB1 CARD16 NF1 EGR1 TMEM123 AHNAK NLGN1 ANKRD28 NCAPD2 YBX1 EDARADD CXADR POLR2A MGAT4C EEF1G TSPAN5 SERPINB2 RAB1A ARL6IP1 ARL5B PRR16 DCBLD2
TUBB CENPE TMEM131 MAP1B PPP2R2A SYT1 LARP1 EPRS1 ZBTB20 CCND1 HMGA1 STARD4 EDN1 MMP12 WDR45B WDR43 TENM3 PCDH7 ECT2 EIF2AK1 CENPF NCEH1 MARCHF4 BIRC2 CUBN
NDUFV2 ZFAND6 GJA1 CDK17 RPL4 CRISPLD1 KLHL24 KIF18B GRB2 YEATS2 CMSS1 ERRFI1 SLC38A1 NAA50 EEF2 SLC25A36 RAP1GDS1 TSC22D2 NFE2L2 PCNP ITGB1 MATR3 PPP2CA NABP1 TGM2
